Organism: Homo sapiens
Source: Harmonizome dataset LINCS L1000 CMAP CRISPR Knockout Consensus Signatures
Set type: gene perturbation
Association: gene-gene associations by differential expression of gene A following perturbation of gene B
Measurement: gene expression by L1000 assay

Increased expression (248):
PSAT1, ASNS, PHGDH, DDIT4, PCK2, XIC, CBS, PYCR1, TRIB3, SLC7A11, CHAC1, GARS1, XBP1, SHMT2, EIF4EBP1, SMC1A, MARS1, SLC1A4, STC2, XPOT, AARS1, ATF4, YARS1, SLC7A5, SLC7A1,
GRB10, IARS1, MTHFD2, CTH, ARHGEF2, IKBKE, EPRS1, SARS1, MAP7, CEBPG, TSC22D3, HERPUD1, HOXC6, PSPH, CARS1, TFF3, MOCOS, SLC1A5, SLC38A1, DDIT3, WASHC4, ZNF589, TCEA1, TARS1, RB1,
RIOX2, RPS6KA2, WARS1, HSPA13, SLC3A2, IFRD1, SEL1L3, CSRP3, GNA11, INHBE, DDX10, PEG10, RPS4Y1, S100P, GFPT1, DNAJA3, TIMP1, MAGEA3, DGKZ, BLTP2, NARS1, NBPF10, NTS, AUTS2, HAX1,
NIBAN1, PRR7, RSL24D1, CLIC4, CIRBP, FZD6, NEAT1, EGFR, CCNB1IP1, TXNIP, JCHAIN, SOCS2, CSTA, ABLIM1, IARS2, NOTCH2, TBL1X, F13A1, RAD23B, SLC37A4, PCDH9, TOM1L1, ASS1, BCHE, CXCL14,
TCN1, ALDH1A1, SYBU, ITGA6, CILP, LARS1, CLGN, LGR5, NUPR1, TBC1D16, HYOU1, VEGFA, COL3A1, JAG1, TPD52, GLS, HMBS, THY1, FEZ1, CCPG1, GOLGA8A, HDAC6, PBX3, ANO1, NOTCH2NLA,
GOT1, GRIA2, PRDX2, NPTX2, BANK1, ROBO1, RGS5, SNHG32, LONP1, ELN, EML3, HMG20B, LARP6, PRNP, PDGFRA, PDGFA, LAPTM4B, BHMT, OLFM4, S100A2, RNF187, SLC25A6, EXT1, ANXA3, MNAT1,
THAP9-AS1, DENND2D, NAV2, E2F2, CSNK1A1, MAGEA12, DDX3X, ABCG1, ADCY1, GTPBP2, N4BP2L2, OSBPL10, STT3A, UBA1, IGF2BP3, CXCL9, ATXN7L3B, POU2AF1, ECI1, DDHD2, DDAH1, BCAT1, H1-0, FRY, SMOX,
EIF1, LYZ, CEP55, CFD, ADGRE1, TMEM267, PRUNE2, RBBP8, TRIM14, NOTCH3, RAB6A, NFIL3, MAP3K5, DDR2, RNF41, TSPO, ANKRD11, PHACTR2, SLC25A13, ASCL1, HAL, SEC63, PSIP1, THAP12, ABHD4,
CYP2A6, EPHB2, PTCH1, DDX21, TMEM47, EHF, SRC, IKZF1, SLC25A37, SLC3A1, LMNB2, ERP29, KDM5C, PRKCSH, DIAPH2, MYB, PMS1, GNAQ, SLCO1B3, DPYD, AP3D1, RUFY3, ZBTB18, ZNF160, ZCCHC8,
PTER, CIT, RCAN1, C2CD5, GAREM1, ATMIN, NPR3, ANKS1A, SCG5, ALG13, SLC31A1, FBXW12, MUC5AC, GMDS, CASP1, JADE1, NMRK1, DNAJC10, NPIPA1, TP53, SLC35E2B, DYNLL1, SFRP1

Decreased expression (225):
HSPA1A EIF1AY KDM5D TM4SF1 S100A10 HSPB8 GPRC5A HOPX BAG3 DDX3Y S100A9 PCNA LTF SELENBP1 TNFSF10 ADM TENT5A KRT19 BAMBI H1-2 IFIT1 HSPA2 S100A8 NEU1 CLEC2B
GPX3 DHCR24 C3 CITED2 CKS2 CTSH CEACAM6 PTGS2 HSPB1 RGCC SELENOP GJA1 CRYAB ISG15 PLIN2 HSPH1 CEACAM1 CXCL8 CDC42 CLU NPC2 TSPAN1 HPGD SLPI IER5
EFNA1 GEM LXN H2BC5 TFRC USP9Y HLA-DQA1 CRABP2 IL1RN CCNB1 ALOX5AP HSPA6 LAMP3 MYOF ID3 BPHL TACSTD2 SGK1 H2BC12 MX1 CLIC3 PPIF HSPE1 ATP6V0E1 CCN2
ID2 SMAD3 CA2 MICA FABP4 EMP2 MVP PCLAF IFIT3 GLUL COX7A1 CADM1 RGS2 ATF3 DNAJB1 HACD3 GPR183 DIPK1A CHI3L1 CYP4B1 IFI27 MICB SCGB2A1 CEMIP IFI6
PLK1 DNAJB9 OLFML3 NRCAM TPST2 VAMP8 ALDH5A1 PLK2 LPIN1 CETN2 TPM4 CA12 MREG ANXA2 CAMK2N1 HMGCS1 ATAD2 EMP1 DSP EGR2 IFI44L ANXA2P2 BLVRB DUSP5 SCGB1D2
TIPARP IFI44 CCNA2 TCL1A GALNT12 UBR7 CCND3 IDI1 KRT15 RND3 CP BIRC3 NR4A2 SQLE IL32 EFHD1 STEAP1 S100A14 PFKFB3 MAFB SCNN1A BTG3 MALL TGFBR3 BMP2
RBMS1 TGFB1 CYB5R1 RFTN1 AZGP1 CYP1B1 CDKN1A TFPI2 FCER1G GSTO1 HERC6 NFKBIA TUBB2A PPBP BST2 SPR MEIS1 PCP4 MMP7 TUBA4A BCL2A1 SOX4 SH3BGR INSIG1 CD9
ETHE1 TSPAN13 VAMP5 ERG28 SLC26A3 QPRT BID CAPG FGF13 SAMSN1 ABHD6 SLC2A3 CLCA4 CX3CR1 BEX4 MLLT3 RARRES2 CSRP2 GSTM3 PRSS23 DNAJA1 HBB CCL4 CLTB AMDHD2
CFI EMX2 AK1 RRAD TMEM97 CTSA DENND1B LYPD1 CLIC5 MSMO1 PTGER4 ADGRE5 C14orf132 DCTN3 PAPSS2 MDK BHLHE41 IRF7 NRIP3 CLEC5A STOM TIMP2 DPP4 LGALS3BP CAV1

Gene set: EIF2S1
eukaryotic translation initiation factor 2, subunit 1 alpha, 35kDa. The translation initiation factor EIF2 catalyzes the first regulated step of protein synthesis initiation, promoting the binding of the initiator tRNA to 40S ribosomal subunits. Binding occurs as a ternary complex of methionyl-tRNA, EIF2, and GTP. EIF2 is composed of 3 nonidentical subunits, the 36-kD EIF2-alpha subunit (EIF2S1), the 38-kD EIF2-beta subunit (EIF2S2; MIM 603908), and the 52-kD EIF2-gamma subunit (EIF2S3; MIM 300161). The rate of formation of the ternary complex is modulated by the phosphorylation state of EIF2-alpha (Ernst et al., 1987 [PubMed 2948954]).[supplied by OMIM, Feb 2010] (NCBI Entrez Gene Database, 1965)
Link: https://ncbi.nlm.nih.gov/gene/1965
